Organism: Homo sapiens
Source: Enrichr library Disease Perturbations from GEO
Set type: genes differentially expressed in disease samples or models against controls
Resource: http://www.ncbi.nlm.nih.gov/geo/

Up-regulated or higher (186):
RPL29, UMOD, STAB1, TIMP3, PLXND1, RPS14, HBB, MT1A, MT1G, FBP1, CDH16, MT1E, NAT8, SLCO2A1, CAPN3, SLC13A3, IFITM2, GALNS, MT3, CNTN2, MSN, EEF1A1, KRT17, RPSA2, MT1F,
TAGLN2, CSNK1E, ID3, STARD8, PECAM1, WNT6, S100A4, GAS6, C4A, HAP1, PTMS, CTSH, TRIM16, ID1, IFITM3, AKR1C3, SLC6A7, PTTG1IP, TPT1, MT1H, BAX, PNPLA2, ADGRG1, IGFBP4, LYPLA2,
LGMN, HLA-C, UGT2B7, DENND2B, SLC22A6, HLA-DRB4, CCDC69, PTPRB, TLE2, HSPB1, APP, ARVCF, FCN3, MT1M, RPL37, MT2A, CLU, PPM1F, EPHB4, RPL32, CFL1, INPP5K, IGFBP5, CPNE1, ANPEP,
RPL13A, NOTCH4, GJA4, TSPAN1, FTL, AOC1, SFI1, HBA1, CRYAB, F8, HYAL2, RPL37A, ADAMTSL2, HSPG2, APOE, TAOK2, GGT5, RAMP2, MAG, ENG, TMEM94, SNRNP70, RNASE1, ARHGEF15, GPX3,
PRSS22, EIF4EBP1, RPS17, SMTN, HPN, RHOC, ZCCHC24, SGK1, CDA, MVK, PITPNM1, CTSA, SRPX, PTPRM, WDR62, RPL10, KRT8, KIFC3, IFITM1, TACC1, RPS10, MYL6, AKR1B1, RPL38, KIF1C,
PDE2A, LTK, RPLP1, PAX8, ATP5ME, RPS20, SYN1, PHGDH, RPL13, CYP4F2, CRHBP, FXYD2, CCND1, SPP1, CD34, AQP1, PLPP3, RPL8, IER2, ASS1, ICAM2, CLEC3B, LYZ, ALDOB, UNC5B,
CLSTN3, PLOD1, CPNE6, GAS2L1, NHERF2, AKR1C1, USP9X, HLA-DRB3, RPS8, RPS11, GRM4, IL32, RPS18, YBX1, TEK, ADGRF5, AKR1A1, SGSM2, MT1B, SPG7, CYP4F12, EPAS1, RPS9, ACY1, GAPDH,
ENO1, DPEP1, PLAT, GNAI2, MYO1C, GGTLC1, COX8A, HPCAL1, FAM107A, FPR2, COL4A2

Down-regulated or lower (414):
ACTB, ACTG1, ACTN4, ACTR3, ADAR, ADD3, ADIPOR2, ADM, ADORA1, AGRN, AHNAK, AIF1, AMOT, ANXA1, ANXA2P1, ANXA2P3, APLP2, APOD, APOL1, ARF1, ARF3, ARF4, ARF6, ARHGEF18, ARID5B,
ARPC2, ATF4, ATP13A3, ATP1B1, ATP6AP1, B2M, B3GNT1, BCAM, BEX4, BGN, BST2, C1R, C1S, C5orf15, CALM2, CANX, CAPN2, CAPZB, CBX7, CCN2, CCNI, CD151, CD200, CD2AP, CD46,
CD59, CD63, CD74, CD81, CDC42EP3, CDKN1C, CDV3, CEBPB, CEBPD, CHD3, CHD4, CHI3L1, CIRBP, CLEC16A, CLIC5, CLIP3, CLSTN1, CMAHP, COL4A3, CORO2B, COX6C, COX7A2, CREB3L2, CRIM1, CRIP2,
CSRP1, CTDSPL, CTNNA1, CTNNB1, CTSD, CXADR, CXCL10, CYB5A, CYB5R3, DAD1, DAG1, DAZAP2, DCAF8, DCTD, DDN, DDOST, DDX17, DDX5, DHRS3, DNAJA1, DPP6, DPYSL3, DSTN, DUSP1, DUT,
DYNC1I2, DYNLL1, DYNLT1, DYNLT3, EEF2, EIF3M, EIF4A2, EIF4G2, ELOB, ELOC, ENC1, ENPEP, ETF1, EXPH5, EZR, F3, FAT1, FBXO9, FERMT2, FGF1, FLNA, FNBP1, FOXC1, FRY, G0S2,
GABARAP, GABARAPL2, GADD45A, GANAB, GAS1, GBP1, GDI1, GJA5, GLUL, GMDS, GNAS, GRK5, GSN, HLA-A, HLA-DPB1, HLA-E, HLA-F, HMGN1, HMGN2, HMGN3, HNRNPA1, HNRNPA2B1, HNRNPC, HNRNPCL1, HNRNPH3,
HNRNPK, HSP90AA1, HSP90B1, HSPA1A, HSPA1B, HSPA5, HSPA8, HTRA1, HYOU1, IDO1, IFI27, IFI30, IFI35, IFI44, IFI44L, IFIT1, IFIT3, IGFBP2, IGFBP7, IL33R, IQGAP2, IRF1, IRF9, ISG15, ITGA3,
ITGB1, ITGB5, ITM2B, JUND, JUP, KBTBD11, KLHL9, KLK6, KTN1, LAMP1, LANCL1, LAPTM4A, LDHA, LEPROT, LGALS1, LGALS3BP, LGALS8, LOC100507397, LOC103344931, LOX, LPL, LRRC32, LY6E, MAGED2, MAGI2,
MCL1, MCM6, MGAT5, MIF, MLEC, MME, MTHFD2, MTSS1, MX1, MXRA8, MYH9, MYL12A, MYL12B, MYL9, MYLK, MYO1B, MYO1E, NARS1, NCSTN, NDRG1, NDUFA1, NDUFC1, NECTIN2, NFASC, NFE2L1,
NFKBIA, NONO, NPC2, NPHS1, NPM1, NPR1, NPTN, NTNG1, NUCB1, OAS1, OAS2, OAZ1, ODC1, OTUD4, P4HB, PABPC1, PABPN1, PALLD, PAM, PARVA, PCDHGA9, PCK1, PDGFRB, PDIA3, PEA15,
PFN2, PGAM1, PGK1, PHYHIP, PI4KAP2, PICALM, PIEZO1, PLAAT4, PLCE1, PLCG2, PLSCR1, PLXNB2, PODXL, POLR2M, POSTN, PPIA, PPP2CB, PRCP, PRDX1, PRKAR1A, PSAP, PSMA3, PSMA6, PSMB10, PSMB8,
PSMB9, PSME1, PSME2, PTDSS1, PTGDS, PTH1R, PTMA, PTP4A2, PTPRD, PTPRO, RAB1A, RAC1, RAMP3, RAN, RARRES2, RBM3, RBMS1, RERE, RGS2, RHOA, RPL12, RPL21, RPL24, RPL27A, RPL30,
RPL31, RPL34, RPL36AL, RPL41, RPL5, RPL7, RPL9, RPN2, RPS13, RPS15A, RPS23, RPS24, RPS25, RPS27, RPS27A, RPS3A, RPS4X, RPS4Y1, RPS6, RRAGA, RSAD2, RTL8C, RTN4, S100A11, SBSPON,
SDC4, SEMA3B, SEMA5A, SEPTIN10, SEPTIN2, SEPTIN9, SERINC1, SERPING1, SET, SHC1, SIK1, SKP1, SLC25A3, SLC2A3, SLC7A8, SLK, SNORA21, SNURF, SOD1, SPAG7, SPARC, SPINT2, SPOCK1, SPOCK2, SPTAN1,
SRGAP2, SRP14, SRP9, ST3GAL6, ST6GAL1, STARD7, STAT1, STK24, STOM, SULF1, SULT1A4, SUMO2, SUN2, SYNPO, SYPL1, TAP1, TAPBP, TAX1BP1, TCF21, TGFBR3, TGM2, THSD7A, TIMP1, TLE5, TMBIM6,
TMED10, TMED2, TMEM123, TMEM59, TMSB4X, TNFSF10, TNNT2, TNS2, TOB1, TOMM20, TOMM7, TPM2, TRAM2, TRIB2, TSC22D1, TSC22D3, TUBA1B, TUBB2A, TXNIP, TXNRD1, TYRO3, UBA1, UBB, UBE2L6, VAMP2,
VCL, VEGFA, VIM, VPS26A, WARS1, WFS1, WT1, XAF1, XBP1, YWHAB, YWHAQ, YWHAZ, ZNF146, ZNF185

Set: Diabetic Nephropathy C0011881 human GSE1009 sample 223
Study: GSE1009
